Organism: Homo sapiens
Source: Harmonizome dataset LINCS L1000 CMAP Signatures of Differentially Expressed Genes for Small Molecules
Set type: small molecule perturbation
Association: gene-small molecule associations by differential expression of gene following small molecule perturbation
Measurement: gene expression by L1000 assay

Increased expression (27):
1060P11.3, A2M, AARS1, ADGRG6, AKR1C3, BTG1, CA2, CCNA1, CDC20, CEMIP2, CLCA2, CTSZ, CYP1B1, DDIT4, FBLN1, HMG20B, HPGD, KRT17, KRT81, NQO1, PKM, PLK1, PLPP3, RAB13, SCGB1D2,
SLC7A11, WNT5A

Decreased expression (56):
ADRB2 ALCAM ANOS1 ARHGAP29 AUTS2 BHLHE41 CCN1 CCN2 CCND1 CCND2 CELF2 CFB CLIC4 CNN3 CXADR CXCL14 DKK3 DLC1 DPYSL3 DUSP1 EFEMP1 FERMT2 FOSL1 GADD45B GGH
HMGCS1 INHBA JUN KLF6 LSM5 MICAL2 MMP9 MRPS30 MSLN MSMO1 MXRA7 MYC NUAK1 ODC1 PAICS PDGFA PKP2 PLK2 PLOD2 PODXL PRSS23 RBP1 RGS4 RHOB RHOBTB3
RND3 S100A10 SCG2 SCG5 THBS1 UCHL1

Gene list: BRD-K68437527_-666_A375_6.0_h_10.0_um
